A549 MC1568 10NM 24H
Homo sapiens, Enrichr library Sciplex Drug Perturbation Signatures 2025

Set type: genes differentially expressed after treatment with a drug or compound
Resource: https://jaspar.elixir.no/

Up-regulated or higher (500):
CLTC, KIF14, NACC2, SLC39A9, RAD21, RAD51B, TP53, SRPK2, GAPDH, TOB1, H2AZ2, MPRIP, SMIM44, RBPJ, PRKRIP1, ALDH1A1, POU2F1, EIF1, SPC24, GRIN2D, USP3, TLN1, AKR1C2, SFI1, HPGD,
TRIOBP, TNPO3, ANLN, NRDC, RRM2, FADS2, DENND5B, ZMPSTE24, RPLP2, SMYD3, TPX2, SLC35B4, RPL32, PTMS, ZMYND8, IDE, PRXL2A, JPT1, FLNB, DST, FOXM1, USP5, HNRNPU, FBXO27, ABCC1,
SQLE, ANXA2, ABLIM1, CREG1, ABHD12, LCLAT1, LRIF1, KRT81, LRP8, CNNM2, CELF1, ATAD2, DUS2, SSR2, MARCHF6, FAM222B, RFX2, RAD51D, LNX1, GALNT15, NUP210, B3GALNT2, AKAP12, RUNX1, DTD1,
MARCHF7, NRCAM, IMMP2L, BRCA2, GMCL1, SUPT16H, PHRF1, PTPRS, VDAC3, MARK3, MAVS, ST7L, CARMIL1, YWHAZ, CACUL1, PTPN2, ITGB1, PLEC, TNFRSF10A, UQCRC1, BLTP3B, AHCTF1, RFWD3, JMJD1C, TUBB,
PDZD8, ARF3, GTF3C1, SOAT1, ANXA1, TCF7L2, HSPD1, GYS1, MKI67, RPL37, HDHD3, SMARCA2, FANCI, POC1A, TLE4, POLK, PDSS2, TPD52L1, KPNB1, KIAA1958, UBE2H, GGA2, IGF1R, NRP1, SLC6A4,
UCP2, ALKBH5, OLA1, ST3GAL2, RLF, SAMD1, KMT2A, CEMIP2, WWP2, SLC30A6, IPMK, NOLC1, YME1L1, PBRM1, VWA8, S100A6, HECTD1, DNAJC2, UACA, BICDL1, STK32B, NAT8, NRP2, NIBAN2, MAP3K20,
MYO5C, FBXL20, EIF3I, MYCBP2, RPL31, PPA1, HELZ, ANKIB1, HP1BP3, S100A10, BOD1L1, YTHDF2, RPL29, DUSP16, ANO6, TBC1D5, SOCS6, CHCHD3, ZNF618, VMP1, SLC35D4, TRAPPC9, PEMT, SLC4A2, METTL8,
UGDH, NPLOC4, SLC25A15, EEF2, MTG2, MUSK, JMJD8, LNPEP, DCAF10, CEP290, SMCHD1, CMIP, FBH1, REL, SYT17, PARK7, DHDDS, DOLK, XPO1, AP2S1, EYA4, CCAR1, ARID4B, MGAT5, VAV2,
ADPGK, GDE1, CRYBG3, SEC11A, MAML3, USP47, TXNDC12, MBOAT2, LRP1B, GRB2, IL6ST, PLP2, GPRC5A, PUDP, TEAD1, SSR4, PKM, FLNA, PRDX3, TNRC18, TRIM5, TMTC3, EML2, DMXL2, KIF16B,
AKR1B10, KCMF1, UBTF, CLIP1, MED13L, NRIP1, SEM1, PIGT, FIGN, PES1, USP32, MAP3K5, CPLX2, YWHAB, TPM4, LPCAT3, MPG, WDR70, AURKA, RSRC1, XPO5, GPS1, SEC23A, LITAF, TPM3,
NSD2, MTOR, RPL18A, CALM2, HARS1, SPC25, GNB1, CTDNEP1, TIMELESS, PLD5, ZSCAN5A, ID1, ALDH3B1, CS, AHCY, HECW1, PKN3, ARMCX5-GPRASP2, MYDGF, RPL15, PLOD1, CAMKMT, TNS4, MYLK, LRPPRC,
GSK3A, ALDH3A1, ATP5F1B, SSRP1, E2F7, ATRX, KIF4A, SDC4, CGGBP1, API5, ATAD5, TGOLN2, CCDC137, KRT8, RSL1D1, CLCN3, GSTCD, SNRPB, ELOF1, YY1, IKBIP, UBE2E3, LRRFIP1, SPECC1, ZC3HAV1,
LASP1, PIF1, COL26A1, DGKG, DLG5, GNB2, SRRM1, RAN, MCMBP, MUC5AC, SMG9, DNAJC10, TMSB10, AFG3L2, ECE1, PPM1G, NCAPG, SIPA1L1, SDK2, GRAMD1B, RNASE12, MTCL2, BRAF, BARD1, RPL35A,
TCF12, YARS1, ANAPC16, MED13, KANTR, UBL4A, KDM4C, XRCC3, PSMD14, PBX1, AGTPBP1, CLYBL, SOS2, ETHE1, AREG, ASH1L, CPSF7, FTL, CDKL1, CENPF, BRD7, TBC1D22A, PITPNA, GPATCH4, MDFIC,
MCM8, UGP2, LCMT1, GPR107, KIF20B, ENO1, NDFIP1, ATP2A2, PRKDC, PDE4B, ORC4, VIM, SLC39A6, NEBL, ARL15, C2CD3, SPPL2A, AP2M1, TTLL10, KTN1, ECD, ITFG1, ZNF518A, USP7, FGD4,
MELTF, EHD2, NETO2, ABHD18, ACTR2, YWHAE, TMEM33, LDLR, UBAP1, BDP1, ACLY, MESD, SLIT3, KLF7, GPHN, WSB1, DOCK1, RAD9A, NLK, ELF3, EMP3, IGFBP4, ADSS2, ZNF786, ALDH3A2,
TANC2, RBBP8, EIF4G1, SET, DIAPH2, SPIDR, PARP4, IARS2, TCTN3, SF3B2, MAP1B, RRM1, DKC1, SIPA1L3, THRAP3, NFIA, SLC38A1, PITPNC1, NDUFV3, MYO1E, ZKSCAN1, PHF20L1, EPB41L4A, IFFO2, ZMAT4,
AP3B1, AFAP1, ZRANB3, EPDR1, ARHGAP24, AGO2, LPP, MAPK1, SENP6, NCBP3, TMEM65, TMOD3, PLOD2, USP9X, GPS2, VEZT, ACOT7, CENPP, SRRM2, AP1S3, PDIA6, TM4SF1, SLC6A6, ASPM, EIF3H,
PACS1, TBL2, CBFB, FTO, RAB11FIP1, PEAK1, VPS13A, NDUFV1, VPS13B, PRPF40B, AKR1C1, KIF2A, UBE2E1, QRICH1, PHF3, TPI1, NUP205, TPST1, SRGAP2, SNRPA, ACTG1, RCL1, VPS35, WIPF2, MRPL19,
ARHGAP18, TUT7, PARD6B, PSMC5, HADHA, RAPGEF1, NVL, PDS5A, RAB11FIP3, TMED10, CPEB3, SLC25A43, SLC35F2, RAB31, DBF4B, ITPR1, TOMM70, HDLBP, ROCK2, BTBD7, SMARCC1, RPS3, GNPDA1, GPC6, RNF149

Down-regulated or lower (500):
AAGAB, AAK1, AARS1, ABCB7, ABCC2, ABCC3, ABCC4, ABHD2, ABHD3, ACSL3, ACTN4, ADAM10, ADAM9, ADCY8, ADD3, AFF1, AGAP1, AGO3, AGR2, AHNAK, ALCAM, AMIGO2, ANAPC10, ANAPC5, ANAPC7,
ANK3, ANKRD17, ANO10, ANP32A, AOPEP, APLP2, APPBP2, APPL2, ARB2A, ARF1, ARHGAP26, ARHGAP32, ARHGEF28, ARHGEF3, ARID2, ASXL1, ATOSA, ATP2B1, ATXN2, AVEN, AVL9, AVPI1, B4GALT4, BABAM2, BAIAP2L1,
BAZ2A, BBX, BCAR3, BCAS3, BCCIP, BCL11B, BICD1, BIRC6, BLMH, BLTP1, BMPR1A, BPTF, BRWD3, BTBD9, CA12, CACNA1D, CACNA2D1, CADM1, CALCOCO2, CAPN2, CATSPERB, CBX3, CCNT1, CCNY, CD38,
CDC42BPA, CEP170, CERS6, CFH, CFLAR, CLHC1, CLIC4, CLTA, CLU, CMTM8, CNKSR2, CNKSR3, CNOT2, CNTLN, CNTN1, CNTNAP3B, COBL, COG5, COL5A2, COPZ1, CP, CPEB4, CPT1A, CRIM1, CTBP2,
CTDSPL, CTPS1, CTR9, CUX1, DAD1, DARS1, DCP1A, DDAH1, DDX6, DENND1A, DHRS3, DIAPH1, DIAPH3, DIP2B, DLGAP3, DNAJC22, DNAJC7, DOCK10, DSG2, DSTYK, DTNB, EEA1, EFNA5, EGLN1, EHBP1,
EIF2B3, EIF3A, EIF3M, ELK4, ELMO1, EMC10, EML4, ENAH, ENOSF1, EPS8, ERC1, ERC2, ERCC6L2, ERICH1, ERN1, ETFA, ETNK1, EVA1C, EVI5, EXOC6B, EXOSC5, EZR, FAM107B, FAM13B, FAM168A,
FAM168B, FARS2, FBXL17, FBXO17, FBXO42, FBXW7, FCGBP, FGFR1, FGL1, FHIT, FILIP1, FMN1, FN1, FNBP1, FNBP4, FOXJ3, FOXK2, FOXN3, FOXP1, FPGS, FRMD3, FUBP3, FUS, FUT8, GBE1,
GCLC, GDI2, GFPT1, GIGYF2, GLCE, GLG1, GLIS3, GNA13, GNE, GNG12, GPCPD1, GPRIN3, GRK5, GSE1, H1-10, H2AZ1, HDAC7, HIBADH, HIBCH, HIF1A, HIPK2, HKDC1, HLTF, HM13, HNRNPC,
HNRNPF, HNRNPM, HNRNPR, HSD17B14, HSPA9, HSPG2, IDH1, IFT43, IGFBP3, INPP4B, INTS7, IQCB1, IQGAP1, IQGAP2, ITGA3, ITGB5, JADE1, KAT6B, KDELR1, KDM3B, KDM6A, KIAA1217, KIF13A, KIFC3, KIRREL1,
KLF5, KLHDC10, KLHL5, KMT2E, KMT5B, KRIT1, KSR1, KYNU, LAMB1, LAMP2, LANCL2, LARGE1, LIMCH1, LLGL2, LPGAT1, MAGT1, MALT1, MAP3K21, MAP3K3, MAP4K4, MAP7, MAPK6, MBTD1, MBTPS1, MCU,
MDM2, MED29, METTL16, MFGE8, MGLL, MICU1, MKLN1, MLEC, MLPH, MLXIP, MPP2, MTA3, MTUS1, MUC5B, MVP, MYO18A, MYO5A, NARS2, NBEAL1, NCEH1, NCOA1, NCOA2, NCOA3, NECTIN2, NEDD4,
NEDD9, NF1, NFAT5, NFIB, NFX1, NPAS2, NR3C1, NRG1, NSRP1, NTN4, NUDCD3, NUFIP2, NUMBL, OPHN1, P2RX4, PA2G4, PAK4, PAQR5, PCDH9, PCDHB16, PCED1B, PCMTD1, PCNX2, PCYOX1, PDE10A,
PDE4D, PDE8A, PDXDC1, PECR, PHACTR2, PHF21A, PI4KA, PIK3C2B, PIKFYVE, PLA2G4A, PLAUR, PLCB1, PLCB4, PLEKHA5, PLPP1, PLXND1, PNISR, POC1B, POFUT3, POLR1A, PON2, PPM1B, PPP1CA, PPP1R13B, PPP3CA,
PPP4R1, PPP6R3, PRDX1, PRKCA, PRKD2, PRPF8, PRR11, PSD3, PSMD3, PTER, PTGR1, PTK2, PTP4A1, PTPN12, PTPRA, PTPRG, PTPRK, PTPRM, PTTG1IP, R3HDM2, RAB10, RABGAP1, RANBP2, RAPH1, RARRES1,
RBL2, RBM3, RBM39, RCOR1, REXO1, RHPN2, RIC1, RIN3, RNF10, RNF145, RNF169, RNFT2, RPAP2, RPH3AL, RPL18, RPL23, RPL26, RPL28, RPL38, RPRD2, RPS16, RPS17, RPS19, RPS20, RPS24,
RPS5, RPS7, RSPO3, SBF2, SBNO1, SCAMP2, SCAPER, SCFD1, SCN9A, SEC14L1, SEC22A, SEC31A, SEL1L3, SELENOI, SEPTIN6, SEPTIN9, SERINC5, SERPINB1, SETX, SFMBT2, SFPQ, SFXN1, SGMS1, SH3PXD2A, SHLD1,
SIK2, SLA2, SLC1A5, SLC25A12, SLC25A37, SLC2A13, SLC39A11, SLF2, SMC3, SMC6, SMOC1, SNAPC3, SND1, SNX13, SNX29, SPATS2, SPIRE1, SPRED2, SPTBN1, SQSTM1, SRSF11, SSH2, STAT5B, STT3B, STXBP5,
SUPT3H, SUSD6, SVIL, SYT1, SZRD1, TAF15, TAOK1, TAOK3, TBC1D8, TBK1, TBL1X, TCP11L1, TENT2, TEX10, TFPI, TGIF1, THSD4, THSD7A, TLE5, TM4SF4, TMEM263, TMTC4, TNFRSF10B, TNPO1, TNRC6A,
TOM1L2, TOP2A, TPCN1, TRA2A, TRERF1, TRIM37, TRIM44, TRIP12, TTC7A, TUT4, TXNRD1, UBASH3B, UBE2B, UBE2E2, UBE2K, UBE4B, UBTD2, UBXN4, ULK4, UNC13B, USP34, VDAC2, VPS13C, VPS53, VPS54,
VPS8, WDFY3, WDPCP, WDR12, WDR26, WDR35, WDR73, WIPF1, WRN, WWC1, WWTR1, XPNPEP3, YAP1, YIPF6, ZBTB20, ZBTB38, ZCCHC7, ZFYVE16, ZFYVE9, ZNF280D, ZNF292, ZNF609, ZNF652, ZNF821, ZSWIM6
